Silenced gene: AURKAIP1
Species: Homo sapiens
Database: CM4AI KOLF21J CRISPRi Gene Perturbation Atlas, Harmonizome

Up-regulated genes (234):
ABHD15, ACAT1, ACOX2, ACP4, ACTA1, ACTL8, ACY3, ADGB, ADGRD1, AKNAD1, ALOX15B, ALPG, ANKRD30A, ANKRD55, ANXA13, APH1B, ARHGAP11B, ARHGEF3, ATP6AP2, ATP6V0E1, AWAT1, AZI2, BCL2A1, BET1, BTBD6,
BTN1A1, C11orf96, C15orf62, C1orf185, C2orf80, C6orf118, CAPN14, CARD18, CARD6, CASQ2, CATSPER3, CBY2, CCDC89, CCN6, CD300E, CD44, CDH5, CEACAM8, CFAP107, CFAP299, CHAD, CHCHD2, CHRNB3, CHST5, CIB4,
CLRN1, CLUL1, COL9A3, CPO, CTRB1, CYP2E1, DDX41, DDX53, DES, DHRS9, DPEP2, DRP2, DTHD1, EFCAB8, EPHB3, ESPNL, EVPL, F2RL3, FAM3D, FIGLA, FKBP1C, FNDC8, FOSB, FTL, GABRR3,
GGT5, GIPC3, GLOD5, GLP2R, GNA15, GNG10, GPR151, GPR158, GPR22, GPR37L1, GPS2, GREP1, GRIN1, GSTA1, HAVCR1, HBZ, HCRTR2, HDX, HPGD, HSPB6, HTR4, HUS1B, IDI2, IFI27L2, IFI44L,
IFIT1B, IL26, IL9R, INHBA, IRF8, IRX5, ISLR, ITK, KCNF1, KCNH1, KHDC3L, KLHL25, KRT80, LHFPL7, LILRB3, LILRB4, LOC128125816, LY6H, MAEL, MAGEC3, MAP2K7, MBOAT4, MCHR1, MEAK7, MEF2C,
MGST2, MLF2, MS4A6E, MUC13, MUC5B, MYH1, MYMK, MYZAP, NAE1, NDP, NGB, NKX2-5, NR3C1, NT5DC4, NXF2, OR10A2, OR10AG1, OR11A1, OR1B1, OR56A4, ORM1, OSR2, P2RX3, PANO1, PATZ1,
PCF11, PDCD6, PDE7B, PDPR, PGBDF, PGPEP1L, PGR, PHOX2A, PIKFYVE, PJA2, PKN1, PLP1, PNMA6F, PPFIA1, PPP1CA, PRB2, PRB4, PROP1, PRR29, RGCC, RGS13, RIBC1, RPL11, RPL39L, RTL5,
RTN4RL1, S100A7, SAA4, SCP2, SCRT1, SEC31A, SGCZ, SH2B1, SH2D6, SIGLEC7, SIX2, SIX3, SLC12A6, SLC23A3, SLC25A6, SLC26A1, SLC28A1, SLC38A9, SLC4A1, SLC6A20, SPART, SPATA31H1, SPATA46, SPATA9, SPATS2L,
ST3GAL2, STAP1, STARD6, STK32B, STKLD1, STX2, SUPT20HL1, SURF6, SYT15, TAF9B, TBC1D10C, TBC1D22A, TBCB, TBX3, TCHHL1, TEX36, THSD8, TLR7, TLR8, TMEM275, TMIGD2, TP53I3, TRIM60, TRIM74, TTBK1,
UGT2B7, UQCRB, USP14, VCX3B, VSIR, VTN, ZMYND10, ZNF32, ZNF502
